Organism: Homo sapiens
Source: Harmonizome dataset Tahoe Therapeutics Tahoe 100M Perturbation Atlas
Set type: drug perturbation
Association: gene-drug perturbation associations by differential expression of gene following drug perturbation
Measurement: gene expression by RNA-seq

Increased expression (100):
- TENM1 (teneurin transmembrane protein 1)
- TOP2A (DNA topoisomerase II alpha)
- CENPF (centromere protein F)
- PDE10A (phosphodiesterase 10A)
- PEG10 (paternally expressed 10)
- PCM1 (pericentriolar material 1)
- PCCA (propionyl-CoA carboxylase subunit alpha)
- TXNRD1 (thioredoxin reductase 1)
- MKI67 (marker of proliferation Ki-67)
- CKAP5 (cytoskeleton associated protein 5)
- PRKDC (protein kinase, DNA-activated, catalytic subunit)
- ECT2 (epithelial cell transforming 2)
- NCOR1 (nuclear receptor corepressor 1)
- XPO1 (exportin 1)
- G2E3 (G2/M-phase specific E3 ubiquitin protein ligase)
- PDE4B (phosphodiesterase 4B)
- AFF1 (ALF transcription elongation factor 1)
- MATR3 (matrin 3)
- MIS18BP1 (MIS18 binding protein 1)
- NUF2 (NUF2 component of NDC80 kinetochore complex)
- SPTBN1 (spectrin beta, non-erythrocytic 1)
- HNRNPA2B1 (heterogeneous nuclear ribonucleoprotein A2/B1)
- CADM1 (cell adhesion molecule 1)
- SGO2 (shugoshin 2)
- MYEF2 (myelin expression factor 2)
- SINHCAF (SIN3-HDAC complex associated factor)
- MTMR7 (myotubularin related protein 7)
- BUB1B (BUB1 mitotic checkpoint serine/threonine kinase B)
- ASPM (assembly factor for spindle microtubules)
- SMC4 (structural maintenance of chromosomes 4)
- CTNNA1 (catenin alpha 1)
- DIAPH3 (diaphanous related formin 3)
- FCHSD2 (FCH and double SH3 domains 2)
- SMOC1 (SPARC related modular calcium binding 1)
- ATP5F1B (ATP synthase F1 subunit beta)
- TTK (TTK protein kinase)
- CHST11 (carbohydrate sulfotransferase 11)
- AOPEP (aminopeptidase O (putative))
- TPX2 (TPX2 microtubule nucleation factor)
- RTN4 (reticulon 4)
- KDM3A (lysine demethylase 3A)
- DYRK1A (dual specificity tyrosine phosphorylation regulated kinase 1A)
- SPAG5 (sperm associated antigen 5)
- PBK (PDZ binding kinase)
- PPME1 (protein phosphatase methylesterase 1)
- CDCA2 (cell division cycle associated 2)
- KDM1A (lysine demethylase 1A)
- KNL1 (kinetochore scaffold 1)
- SASH1 (SAM and SH3 domain containing 1)
- BCAS3 (BCAS3 microtubule associated cell migration factor)
- MACF1 (microtubule actin crosslinking factor 1)
- ANLN (anillin, actin binding protein)
- YWHAQ (tyrosine 3-monooxygenase/tryptophan 5-monooxygenase activation protein theta)
- GPCPD1 (glycerophosphocholine phosphodiesterase 1)
- RAD21 (RAD21 cohesin complex component)
- REV3L (REV3 like, DNA directed polymerase zeta catalytic subunit)
- CDK5RAP2 (CDK5 regulatory subunit associated protein 2)
- NT5C3A (5'-nucleotidase, cytosolic IIIA)
- KIF11 (kinesin family member 11)
- CALM2 (calmodulin 2)
- UBAC2 (UBA domain containing 2)
- SLC7A2 (solute carrier family 7 member 2)
- HP1BP3 (heterochromatin protein 1 binding protein 3)
- RACGAP1 (Rac GTPase activating protein 1)
- LIFR (LIF receptor subunit alpha)
- GAS2L3 (growth arrest specific 2 like 3)
- H1-0 (H1.0 linker histone)
- MYH10 (myosin heavy chain 10)
- KIF5B (kinesin family member 5B)
- NUMA1 (nuclear mitotic apparatus protein 1)
- PIAS2 (protein inhibitor of activated STAT 2)
- GRAMD4 (GRAM domain containing 4)
- PGK1 (phosphoglycerate kinase 1)
- AURKA (aurora kinase A)
- NAMPT (nicotinamide phosphoribosyltransferase)
- IQGAP3 (IQ motif containing GTPase activating protein 3)
- CA8 (carbonic anhydrase 8 (inactive))
- ZNF292 (zinc finger protein 292)
- CCDC88A (coiled-coil and HOOK domain protein 88A)
- PCBP2 (poly(rC) binding protein 2)
- PAICS (phosphoribosylaminoimidazole carboxylase and phosphoribosylaminoimidazolesuccinocarboxamide synthase)
- TUBA1B (tubulin alpha 1b)
- NIPSNAP2 (nipsnap homolog 2)
- PDS5B (PDS5 cohesin associated factor B)
- BUB1 (BUB1 mitotic checkpoint serine/threonine kinase)
- DYNC1H1 (dynein cytoplasmic 1 heavy chain 1)
- NUDT3 (nudix hydrolase 3)
- NCKAP1 (NCK associated protein 1)
- PGAP1 (post-GPI attachment to proteins inositol deacylase 1)
- CAMTA1 (calmodulin binding transcription activator 1)
- HUWE1 (HECT, UBA and WWE domain containing E3 ubiquitin protein ligase 1)
- NPEPPS (aminopeptidase puromycin sensitive)
- MCM8 (minichromosome maintenance 8 homologous recombination repair factor)
- TUBB (tubulin beta class I)
- MLLT10 (MLLT10 histone lysine methyltransferase DOT1L cofactor)
- PER1 (period circadian regulator 1)
- RGS3 (regulator of G protein signaling 3)
- NCAM1 (neural cell adhesion molecule 1)
- SCARB2 (scavenger receptor class B member 2)
- ASCL1 (achaete-scute family bHLH transcription factor 1)

Decreased expression (100):
GPC6, NRG1, ADARB2, RORA, MCL1, NALF1, GBE1, SNTG1, RIMS2, STC1, RPL37A, SGIP1, DOCK5, TSHZ2, SMYD3, CAMK1D, EFNA5, MCTP1, KCNB2, KIF26B, RPS3, STXBP5, IGFBP5, LSAMP, GRIK1,
NDRG1, BACE2, PITPNC1, PTCHD4, ZBTB20, GPC5, PTMA, ERRFI1, NKAIN2, KCNMB3, HSP90B1, ST18, RPL37, RPLP1, RPS6, LINGO2, CNTNAP2, KLHL29, CDK13, ESRRG, CACNA1A, EPHA6, MAP1B, ZSWIM6, MT2A,
IGFBP2, NBEA, COL22A1, RPL26, ACTG1, MYCBP2, EYA2, CNKSR3, HOMER1, RPS8, RPS12, APP, VGF, NAV2, TOP1, RPL11, SCG2, TPT1, DGKD, RPL31, SCFD1, RPH3AL, SDK1, RABGEF1, DENND4A,
FAM13A, FTL, INHBA, RPL30, ZFHX3, EGR1, RPS27A, NELL1, RPS17, HM13, BIRC6, ASPH, RPS27, TMSB10, GNL3L, ARIH1, ARFGEF3, RPL36, MDGA2, PAEP, AKAP13, NANOS1, NCKAP5, RACK1, ASIC2

Gene set: Doxorubicin (hydrochloride)_SHP-77
Doxorubicin (hydrochloride) perturbation in SHP-77 cell line (Tahoe Therapeutics)
